Gene set: O-Glcnac Mta1 Genotoxic Adaptation GSE162932 1
Species: Homo sapiens
Database: Enrichr library RNAseq Automatic GEO Signatures Human
Study: GSE162932
Set type: genes differentially expressed between conditions of a GEO RNA-seq study

Up-regulated or higher (250):
RP11-543P15.1, CYBRD1, ABHD5, ABCA5, NARS1, PPP4R3B, PSMC6, KLF12, PYROXD1, KLRC2, FBN2, CCPG1, TNFRSF11B, SRGAP3, KYNU, FN1, TTK, HSPA13, RWDD1, TGM2, TBC1D3K, NEMF, ZNF146, NSA2, NAMPT,
AMOTL1, DST, ZNF326, SRGN, LY6G5B, GRPEL2, CEP55, CCNG1, PCDH7, DCPH1, BIRC3, PAPSS2, SHLD2, GOLGB1, VIPR1, LRRC3, OGFRL1, TCIM, CARD16, LANCL1, ZHX1, TAX1BP1, ADAM19, FKBP14, RECQL,
GNAQ, AHI1, SERPINB3, PTPRR, SERPINB5, BRIX1, DNAJC10, SLC16A6, PCSK1, TAF1D, BCLAF1, EIF5B, SMC3, KIF18A, FBN1, LIFR, EDIL3, FAP, IFI16, NPAS2, POLR1F, ZNF195, ACSL3, ADAMTS5, RBAK,
LSM3, LTN1, AGAP6, RBPMS, C1GALT1, IL6ST, MME, HAS2, FAR1, KIF11, PDE3A, ADGRG6, RAB27B, TNC, SERTAD4, KIF20B, PRP4K, PARPBP, IGFBP7, CASP4, ODF2L, FGF2, ANXA1, ZNF121, SOCS6,
LMAN1, HSD17B12, RRM2B, SPOCK1, HYCC1, ZGRF1, GLS, ATP2B1, PSMA2, MBNL2, EPGN, ANTXR2, CHML, ZCCHC17, ITGA1, SETX, FLRT2, NEDD4, GCC2, CCRL2, SLK, SERPINE2, ODR4, HSP90AA1, UBLCP1,
UBR3, KTN1, SMARCAD1, MRPL42, ANKRD28, JMJD1C, RB1CC1, ADAMTS1, EREG, SLC38A2, KIF5B, STC1, DGKH, RALA, CBX3, MAGEB2, OSBP2, COL8A1, ITGA2, NDC80, NEDD9, TWF1, RP11-231C14.4, N4BP2L2, ETV4,
ARSJ, DSE, ANXA3, PHLDA1, SLC1A3, FNDC3A, NR1D2, HSP90B1, SEPTIN7, DIS3, HMGN5, NT5E, FSTL1, RP11-514P8.7, CENPE, RALGPS2, CCN3, WNT5A, FAS, SASH1, STAG2, UFM1, OLR1, KITLG, FAM156B,
HMMR, TTLL7, DNAJC12, DOCK10, SSB, HSPA4L, VPS13A, PAG1, AREG, RICTOR, METTL5, G0S2, HIF1A, RIMKLB, TNPO1, GPCPD1, GDA, GOLGA6L9, ASPM, FERRY3, PHF3, CENATAC, ERGIC2, PLEKHA7, TBC1D8B,
DAB2, SNX9, DDX60L, SLFN13, ETV5, BDNF, SMCHD1, IFIT1, ZC2HC1A, STEAP4, CD55, CDK1, TOP2A, GOLGA4, CCND1, DTWD1, TUSC3, CYP1B1, AMIGO2, YOD1, CDK6, FAM111B, ARL5B, STT3B, CYCS,
MCTP2, NLRP1, NPIPB4, DCAF13, UGCG, CEP57, RIF1, NID2, SCG2, MNAT1, GOLGA8B, STK17A, COPS2, CENPF, PPFIA2, CD46, TGFBR1, ZDHHC11, RP11-466H18.1, TASOR2, OSBPL8, EID1, KIF14, NPIPB9, AHCTF1

Down-regulated or lower (250):
HMGA1 SERPINE1 WNK2 ALKBH5 MIF4GD MAST2 H2BC21 LRP3 DDIT4 LLNLF-173C4.2 SOCS3 MTA1 FOXO4 MXRA7 NIBAN1 OLFM1 MANEAL AC234582.1 STAC2 P4HA2 EIF4G1 RPAP1 JMJD6 MAP1A FNDC10
NDUFB8 TARS2 GADD45B FOXP4 HNRNPA0 SH3BP1 PSKH1 PSMD2 SORBS3 GYS1 DVL3 DUSP9 COL5A1 IGFBP3 PRR12 ECE2 PYGO2 TMCC2 TNF TENT5C AGBL5 DNAJB2 HOMER1 CRAMP1 ENO1
TSPAN8 NKIRAS2 RHOB MYC PFKFB4 RNF187 YEATS2 ZNF875 CXXC5 DEPP1 TSPAN15 ID2 SNX12 ZER1 PTDSS1 MEGF8 NEFH VLDLR COL6A2 MUC5B CITED2 AXIN1 PPL FAM234A SLC6A8
PNRC1 MUC1 LMNB2 COXFA4L2 NDST2 MYO7A RIMS4 PRSS56 SLC2A5 CHRD NXPH4 SREBF2 XPO6 RORC ITGA5 H1-10 KCNH2 BTG2 CTDSP2 STEAP3 BTG1 CCDC85C RCOR2 MUC16 NR4A1
JUN IDH2 SYNPO CCN1 SLC2A1 FKBP8 KIF3C PJA1 ZMIZ1 AHNAK2 MYOM3 FOSB DLX4 SREBF1 DGCR5 SLC50A1 NRSN2 FOSL2 BICDL1 INSIG1 BCKDHA CLN3 CASKIN2 SNRPEP4 PKM
BNIP3 DES NHERF2 RPTOR PDZD7 CIZ1 ZNF516 AC234582.2 CXCL2 PPDPFL ADM SHMT2 FSCN2 ALPI CIC USP22 TINCR AGR2 DCTN1 INHBE WASF2 PPP1R15A SIAH2 TMEM94 HILPDA
ALDOC TIMELESS TTYH3 QSOX1 HES1 ZBTB7B HK2 XXYLT1 GAL TGFBI LAMTOR2 CDA NCS1 PTGS1 MAP7D1 TBC1D10B EGR3 DUSP2 THOC6 MGAT5B GSK3A PRRX2 ORC1 GPI RETREG2
BGN DDN CA9 PSAP GRB10 CMTM8 RIMS3 NME4 MARCHF8 SLC7A5 PTMS SEMA6D AC090094.1 SULT1A1 CDKN1C NDRG1 ELF3 GAREM1 MAGED1 RFLNB EMC10 ABCF3 WDTC1 EGR1 LOXL2
EGLN3 PGK1 G6PD TPI1 CPS1 TRIM29 CD74 ATG9A ZNF395 HS6ST1 ENO2 PRPF8 OSBPL6 SPINT1 PSMF1 TYSND1 HMOX1 PGAM1 IER2 NOMO2 MPP2 PCDHGC3 SCUBE1 TSPAN18 CYFIP2
VKORC1 MMP24OS GAL3ST1 ACSF3 TECRP1 CA12 PALM SELPLG PNMA2 SH3BGRL SCD FA2H ATP11C CBS TNFRSF6B CLU LRG1 BAHCC1 TTC39A ALDOA RAB11FIP5 PLXND1 KDM3B FOS DPYSL4
